Gene set: BRD-K21025364_NVP-TAE226_MCF7_24_h_3.33_um
Species: Homo sapiens
Database: Harmonizome dataset LINCS L1000 CMAP Signatures of Differentially Expressed Genes for Small Molecules
Set type: small molecule perturbation
Association: gene-small molecule associations by differential expression of gene following small molecule perturbation
Measurement: gene expression by L1000 assay

Increased expression (95):
1060P11.3 ACKR3 ADAM10 ALDH1A3 AMDHD2 APOD BANK1 BASP1 BCL6 BIRC2 BIRC3 CCNG2 CD24 CD9 CDKN1A CHGB CITED2 CRISP3 CTBP2 CTSK CYB5A CYP1B1 DAB2 DDB2 DDIT4
DDX3Y DEPP1 DKK3 DRAM1 EIF1AY ELOVL5 ERBB3 F13A1 FBN2 FHL2 FOXO4 FUCA1 FXYD3 GALNT7 GATA3 GDF15 GOLGA8A GP2 GPNMB GSTM3 HES1 IFI6 IFITM1 IGF1R IGFBP7
KLF9 LTB MEIS2 MYO6 NBEA NFKBIA NR4A2 NRIP1 OLFM4 OSBPL10 P4HTM PIK3IP1 PIP PLK2 PYCARD QPRT RGS5 RNASE1 S100A14 SC5D SCUBE2 SELENOP SEMA6A SGK1 SLC2A10
SLC39A6 SMAD3 SMPDL3A SNHG32 ST6GALNAC2 STC1 STOM TACSTD2 TBC1D9 TBX3 TFAP2B TFPI2 TNFSF10 TPP1 TRIM8 VDAC1 WDR45 WIPI1 YPEL5 ZMAT3

Decreased expression (48):
ANP32A AURKA AUTS2 BIRC5 C6orf62 CCNF CDC20 CEP55 CHAC1 CHI3L1 COL9A3 DPYSL3 EIF5 GABPB1 GAL GLIPR1 GPM6B GTF2A2 ITM2A KIF14 KIF20A LMNB1 LMO4 MALL NEK2
NID2 PCDH9 PDLIM1 PITX1 PLK1 POP5 PSRC1 PWP1 RRBP1 SDC2 SERPINA1 SLC26A2 SLPI STAT4 TAGLN2 TCP1 TMEM158 TMPO TNC UBE2S YKT6 ZIC1 ZW10
